Gene set: LJP008 HEPG2 24H-azacitidine-0.37
Species: Homo sapiens
Database: Enrichr library LINCS L1000 Chem Pert
Set type: genes differentially expressed after treatment with a drug or compound
Resource: https://clue.io/

Up-regulated or higher (37):
- CADPS2 (calcium dependent secretion activator 2)
- SYT17 (synaptotagmin 17)
- CCN1 (cellular communication network factor 1)
- NIBAN1 (niban apoptosis regulator 1)
- MTHFD2 (methylenetetrahydrofolate dehydrogenase (NADP+ dependent) 2, methenyltetrahydrofolate cyclohydrolase)
- PCCA (propionyl-CoA carboxylase subunit alpha)
- PLAAT3 (phospholipase A and acyltransferase 3)
- NT5E (5'-nucleotidase ecto)
- MAP1B (microtubule associated protein 1B)
- TMC5 (transmembrane channel like 5)
- MECOM (MDS1 and EVI1 complex locus)
- NCAM1 (neural cell adhesion molecule 1)
- GCNT3 (glucosaminyl (N-acetyl) transferase 3, mucin type)
- SAT1 (spermidine/spermine N1-acetyltransferase 1)
- ERAP1 (endoplasmic reticulum aminopeptidase 1)
- TFPI (tissue factor pathway inhibitor)
- CEMIP (cell migration inducing hyaluronidase 1)
- FAM171A1 (family with sequence similarity 171 member A1)
- SLC7A1 (solute carrier family 7 member 1)
- NBL1 (NBL1, DAN family BMP antagonist)
- MMP7 (matrix metallopeptidase 7)
- TCN1 (transcobalamin 1)
- PHGDH (phosphoglycerate dehydrogenase)
- MAP2K5 (mitogen-activated protein kinase kinase 5)
- PCK2 (phosphoenolpyruvate carboxykinase 2, mitochondrial)
- SOX9 (SRY-box transcription factor 9)
- GSN (gelsolin)
- TSPAN3 (tetraspanin 3)
- USP22 (ubiquitin specific peptidase 22)
- STEAP1 (STEAP family member 1)
- SERPINE1 (serpin family E member 1)
- E2F2 (E2F transcription factor 2)
- TGM4 (transglutaminase 4)
- PSPH (phosphoserine phosphatase)
- SRRM2 (serine/arginine repetitive matrix 2)
- DMBT1 (deleted in malignant brain tumors 1)
- SLC7A11 (solute carrier family 7 member 11)

Down-regulated or lower (28):
BSG HMOX1 S100A14 NRCAM IDI1 HOPX SLC6A8 COL4A5 GAL CLU RPIA PTGER4 HILPDA HSPA2 CD99 GCH1 LRRN3 CYP51A1 CDC20 CXCL10 PPP1R3C ACKR3 ME1 CSTA KCNJ2
PRDX2 OXA1L CA12
